Gene list: CRCGN014_HEPG2_3H:G24
Species: Homo sapiens
Database: Harmonizome dataset Carcinogenome Chemical Perturbation Carcinogenicity Signatures
Description: nitrobenzene 41.2 um perturbation at 3 h in HEPG2 (Carcinogenome)
Set type: small molecule perturbation
Association: gene-small molecule perturbation associations by differential expression of gene following small molecule perturbation
Measurement: gene expression by L1000 assay

Increased expression (20):
MAP7, TIAM1, LOC122526780, CEMIP2, JADE2, ZNF589, BMP4, NUDT9, TRAPPC8, PCDHB11, LPAR2, ZBTB18, CHAC1, GSTZ1, PNKP, PRR15L, TTC17, CABYR, STK25, NUP133

Decreased expression (17):
- HSD17B11 (hydroxysteroid 17-beta dehydrogenase 11)
- LDHD (lactate dehydrogenase D)
- ST6GALNAC2 (ST6 N-acetylgalactosaminide alpha-2,6-sialyltransferase 2)
- DHRS7 (dehydrogenase/reductase 7)
- CCNB2 (cyclin B2)
- SLC35F2 (solute carrier family 35 member F2)
- SUPV3L1 (Suv3 like RNA helicase)
- RGS2 (regulator of G protein signaling 2)
- IL2RG (interleukin 2 receptor subunit gamma)
- LSM5 (LSM5 homolog, U6 small nuclear RNA and mRNA degradation associated)
- CLTB (clathrin light chain B)
- TXNDC9 (thioredoxin domain containing 9)
- HERPUD1 (homocysteine inducible ER protein with ubiquitin like domain 1)
- BPHL (biphenyl hydrolase like)
- CD96 (CD96 molecule)
- DCK (deoxycytidine kinase)
- MYL9 (myosin light chain 9)
